Organism: Homo sapiens
Source: Enrichr library LINCS L1000 Chem Pert
Set type: genes differentially expressed after treatment with a drug or compound
Resource: https://clue.io/

Up-regulated or higher (86):
ABCG2, ACTA2, ACTG2, ADGRF5, ADGRG2, ADH1B, AKAP12, AKR1B1, ANOS1, AOPEP, BTG3, CAV2, CCL2, CCN1, CD24, CDC42, CDKN1A, CDKN1C, CHRDL1, CORO1A, CRISPLD2, CSRP2, CXCL8, DEPTOR, DST,
DUSP10, EDNRA, ENPP1, EPAS1, F2RL1, FABP5, FOLR1, G0S2, GPX3, GSN, GSTA4, HOOK2, ID3, ISG15, ITM2A, JPT1, KCNK1, KLF10, LBH, LIMCH1, LXN, MAOA, MTA1, MYO10, NELL2,
NFIL3, NR4A2, NR4A3, OLFML2A, OPN3, P4HA2, PALLD, PDLIM1, PLA2G2A, PLAU, PLS1, PRDM2, PTN, RAB31, RARRES2, RBP1, REEP1, RGS2, RHOV, RPS11, RRAD, S100A11, S100A4, SERPINB9, SFRP4,
SLPI, SPON1, ST3GAL5, STXBP1, TES, TEX10, TMC6, TMEM47, TNC, TXNRD1, VCL

Down-regulated or lower (55):
TACSTD2, MYB, CD164, KLK11, EIF1AY, CCNA2, CNPY2, GATM, BEX1, JADE2, AZGP1, NRN1, KRT5, PCSK6, PDIA3, CFB, SLC5A6, MT1F, RECQL, PTPRZ1, SERPINB2, VGLL1, PLAGL1, SPARC, IGFBP2,
GOLT1B, COL1A2, H2BC5, DDX3Y, AKAP8, ERGIC2, TM9SF3, LUC7L3, LOC100129361, DKK1, KANK1, COL3A1, CNR1, FGG, COMT, FXYD3, ADI1, DLK1, C2CD5, GPX1, MT1G, FKBP11, EIF5B, RAB13, FKBP10,
TCF4, ERBB3, RAD23B, ALDH5A1, CCNB2

Set: LJP008 A375 24H-entinostat-1.11
